CPC007 PC3 6H-ncgc00183696-01-10.0
Homo sapiens, Enrichr library LINCS L1000 Chem Pert

Set type: genes differentially expressed after treatment with a drug or compound
Resource: https://clue.io/

Up-regulated or higher (27):
- AOX1 (aldehyde oxidase 1)
- FLJ42627 (uncharacterized LOC645644)
- NOSIP (nitric oxide synthase interacting protein)
- GFAP (glial fibrillary acidic protein)
- CCHCR1 (coiled-coil alpha-helical rod protein 1)
- HDGFL3 (HDGF like 3)
- BIRC2 (baculoviral IAP repeat containing 2)
- PLXNA1 (plexin A1)
- ELK4 (ETS transcription factor ELK4)
- RNASEH2A (ribonuclease H2 subunit A)
- CD3E (CD3 epsilon subunit of T-cell receptor complex)
- ARFGEF1 (ARF guanine nucleotide exchange factor 1)
- DSP (desmoplakin)
- CNOT4 (CCR4-NOT transcription complex subunit 4)
- RIMS2 (regulating synaptic membrane exocytosis 2)
- ANO10 (anoctamin 10)
- GRN (granulin precursor)
- NALF2 (NALCN channel auxiliary factor 2)
- GTF2H3 (general transcription factor IIH subunit 3)
- CIB2 (calcium and integrin binding family member 2)
- SSTR3 (somatostatin receptor 3)
- JMJD7 (jumonji domain containing 7)
- HTR5A (5-hydroxytryptamine receptor 5A)
- PPP1R14B (protein phosphatase 1 regulatory inhibitor subunit 14B)
- C19orf53 (chromosome 19 open reading frame 53)
- GADD45B (growth arrest and DNA damage inducible beta)
- ADH5 (alcohol dehydrogenase 5 (class III), chi polypeptide)

Down-regulated or lower (9):
AMDHD2 ARHGAP28 BMP15 CHIC2 CLDN7 CRB1 ERAP1 OXCT1 PDE4DIP
